# Cell-essential genes in NCI-H1155

Organism: Homo sapiens
Source: BioGRID ORCS
Library: Human CRISPR Library v.1.1 (CRISPRn, knockout, Cas9)
Format: Pool, negative selection
Genes scored: 17995
Analysis: BAGEL
Hit criterion: Score.1 (Bayes Factor) > 0.0
Study: Behan FM (2019), PMID 30971826

Genes with a Scaled Bayesian Factor (BF) greater than 0 were identified as fitness genes (hits) for this cell line in this CRISPR screen. The modified BAGEL analysis computed gene-level BFs by the sgRNAs by averaging them instead of summing them. A 5% FDR threshold was used.

Hits (1545):
XAB2, WEE1, WDR33, VCP, UBL5, UBE2I, U2AF1, TUBGCP4, TTC27, TOP2A, THOC2, TBL3, SSU72, SRSF7, SRSF3, SRSF2, SPC25, SPC24, SNRPG, SNRPF, SNRPE, SNRPD3, SNRPD1, SNRPA1, SMU1,
PRELID3B, SF3B5, SF3B6, SF1, SARS1, RUVBL2, RTF2, RSL24D1, RRM1, RPSA, RPS8, RPS7, RPS4X, RPS3, RPS29, RPS28, RPS23, RPS21, RPS20, RPS19, RPS18, RPS15A, RPS15, RPS14, RPL8,
RPL7A, RPL5, RPL37A, RPL36A, RPL34, RPL32, RPL31, RPL3, RPL26, RPL24, RPL23, RPL19, RPL18A, RPL15, RPL12, RPL11, RPA3, RBM17, RAN, RAE1, QARS1, PSMC4, PSMB4, PSMB3, PSMB1,
PSMA7, PSMA6, PSMA3, PSMA2, PRPF8, PRPF38A, PRPF19, PRELID1, PRC1, PPWD1, PPAN, POLR3A, POLR2D, POLR2B, POLR2A, PLK1, PHB1, PAFAH1B1, ORC6, NUTF2, NSF, NPIPA5, NOP58, NOP16, SNU13,
NCBP2, NAA50, NAA38, MED6, MED20, MED11, MCM7, MCM5, MCM2, MAGOH, LSM2, LONP1, KIN, KIF23, KIF11, IARS1, HSPA9, HSPA8, HMGCS1, H3C13, H2BC7, H2BC3, HINFP, GTF2B, GINS4,
GINS2, FCF1, FAM86B1, ESPL1, EIF4A3, EIF3B, EIF2B5, EIF1AX, EFTUD2, EEF2, EEF1A1, DTYMK, DHDDS, DDX18, CSE1L, INTS11, CPSF3, CLP1, CDK1, CDC27, CDC23, CCT6A, CCT4, CCNK, SPOUT1,
BIRC5, BCL2L2-PABPN1, BANF1, AURKB, ARIH1, ANAPC10, ACTR10, ABCE1, AARS1, GPN2, RPS11, CHMP2A, NAT10, RPL13, PCNA, COPS5, TCP1, SF3B4, MARS1, GINS1, VARS1, LRR1, RRN3, CCT3, CTDP1,
ISCU, INTS5, NCBP1, ATP5F1A, PSMB6, PHB2, RGPD6, H3C14, DDX56, SRP54, ALG1L1P, POLD1, CCT8, PAM16, SACM1L, NUP85, MDN1, LIAS, CDT1, RFC5, TRNT1, PSMG4, RPL7, EIF2B2, RPL23A,
CENPK, USP39, SMC4, PHF5A, GTPBP4, DDX47, WDR1, IGBP1, RPA1, UBA52, ERH, IPO13, XPO1, KPNB1, SF3B3, YJU2, RPL36, RPL27A, PFDN6, SUPT16H, SNRPD2, BUB3, SYMPK, PRMT1, PUF60,
POLR3B, MAD2L1, HAUS1, EIF3A, PRIM1, CKAP5, IMP4, MED31, MCM6, ECD, RPS16, BRF2, SEC13, EIF3I, LSM5, RACK1, SNRNP25, HAUS5, NUF2, DDX19A, PRPF31, POLR2C, DDB1, CENPM, EXOSC2,
SPDL1, SUPT6H, COPA, CDK9, CPSF2, TRIAP1, ANAPC5, TRAPPC8, YARS1, MAK16, COPZ1, ERCC3, RPL10A, CDC16, UFD1, NEDD8, PSMD12, POLR2F, MED4, CHEK1, WDR75, DYNLRB1, PSMB5, SNAPC2, RANGAP1,
PRPF38B, NARS1, SF3B2, NOP56, NCAPG, MAT2A, PCID2, NUP155, LSM7, UTP15, DHX37, MED28, FARSB, VPS28, POLR2L, UTP6, TAF6, SART3, COPB2, CHAF1B, PGD, OGT, ANAPC1, COXFA4, RIOK1,
SYF2, RPP38, POLR1B, TUBGCP3, TRMT112, OGDH, GPN1, WDR43, INTS9, RPL6, CDC7, TICRR, DDX49, COPB1, PPP1R12A, TUBA1B, EXOSC4, RCL1, PSMA1, RBM25, RPL14, RPL21, EIF3F, TONSL, PRAMEF5,
MPHOSPH10, BUD23, SAP30BP, AAMP, EIF6, DBR1, SPCS3, DDX54, DYNC1I2, SUPV3L1, COPS2, ARL2, NUP133, TSR1, RFC2, PRPF4, NUS1, KNL1, NOPCHAP1, DNM1L, RPS5, LUC7L3, RPS12, PSMD11, UBA2,
YRDC, AQR, UTP25, POLR2K, NSL1, DNMT1, ALDOA, DYNC1H1, NIP7, EIF4E, RPLP0, CPSF1, MCRS1, POP1, TOMM22, DTL, DARS1, WDR46, TPX2, SEC61G, PCF11, INTS2, RPAP1, PSMC6, EXOSC6,
HNRNPK, RIOK2, RPLP2, NEDD1, GTF2E2, NIFK, GTF2A2, CDK7, MYCN, ELL, TTC1, UPF2, POLR2G, PDRG1, BRIX1, MEPCE, KAT8, LCE1E, SNAPC4, GNL2, SNAPC3, POLR2H, POP5, POLR2E, INTS7,
ATP2A2, UTP4, MASTL, PSMC3, PSMA5, DDX20, CRNKL1, SRP19, PAK1IP1, RBX1, HNRNPL, USP5, ALYREF, CDC45, YKT6, TANGO6, EXOSC7, ABT1, PSMC5, DDX41, PGAM4, RPL13A, GRPEL1, MRPS21, NAA15,
RPL18, PPAN-P2RY11, SRBD1, NUCLEOLIN, PWP2, EIF3D, SDAD1, EIF5A, RPLP1, RPL4, GTF2E1, PPIL2, SAE1, NPLOC4, RBMX, SRSF1, UTP20, RRS1, EXOSC3, LARS1, VMP1, PKMYT1, PSMA4, MED27, EIF3G,
RCC1, USPL1, RBBP5, RPL17, FBXO5, LETM1, BOP1, H3C15, U2SURP, DDX21, SDHC, RPF2, RPL38, SKP1, SDE2, DNAJA3, UXT, ANKLE2, TNPO3, PNO1, INCENP, VIRMA, NGDN, HSPE1, TUT1,
UPF1, PLRG1, HAUS4, PES1, MCM3AP, PSMD3, MRPL34, EIF2B3, LSM4, TIMM23, DDX27, POP4, LAS1L, MZT1, TBCD, PRMT5, GEMIN5, PABPN1, U2AF2, DHX15, CHCHD4, PNN, DKC1, RPTOR, TPR,
ATP6V1E1, RRP7A, UBTF, ANAPC2, USP17L5, POLA2, SF3A3, NRDE2, GTF3C1, RSL1D1, TIMELESS, MTREX, SCFD1, ATP5PB, WDR18, BCAS2, CDC123, PSMD6, TOP3A, NUMA1, ISY1, TOP1, CARS1, HAUS3, CRCP,
TBCB, ATP5PD, MFAP1, MED22, SUPT5H, TIMM13, TRAPPC3, NOP10, ISG20L2, POLR1C, GINS3, RPL30, SNRNP70, WDR12, RMP64, DDX24, RNPC3, RPA2, INTS4, PSMB2, SMC2, RGPD2, BYSL, SMG6, THOC3,
ATP5F1D, KARS1, RACGAP1, RBBP6, GPS1, UBA1, POLR3K, COX17, HEATR1, DHX16, MCM10, DMAP1, NSA2, AKIRIN2, RPL7L1, KRTAP5-10, CDC5L, EIF2B4, PDCD11, RPS9, AFG3L2, SNW1, LSM10, DIMT1, EPRS1,
TARS1, EXOSC9, SEM1, RPP30, CLNS1A, CENPW, TIMM44, DDX52, EIF2S1, NVL, ATP5MG, RBM42, RPS24, DUT, EIF3CL, NOL10, RNGTT, MRPS10, CCT7, CENPT, RFC3, PSMB7, POLR2I, TINF2, URI1,
CENPN, CCT2, TXNL4A, PPP1CB, IMP3, HAUS6, HAUS2, DDX10, POLR1F, COPS6, CHMP4B, EIF1AD, RPL35, TFDP1, NUDT21, PPIL4, NPM1, NOP14, PSMD14, MIS12, RPS13, NDUFB9, GSPT1, URB2, NOM1,
ALG11, LTV1, NOL6, CINP, NOL8, PDCD2, WDR70, GNL3, NLE1, NDUFB10, ELP4, HCFC1, COQ4, BMS1, XRCC5, RRP1, COX6B1, TOPBP1, ELP1, TUBG1, ISCA1, PSMD7, SCD, RRP9, FAM32A,
ATP6V0C, SLU7, DONSON, TFIP11, SF3A2, SBDS, UTP11, ETF1, TUBGCP5, RFC4, PRPF18, NMD3, ZCCHC9, WDR77, FARSA, WARS1, EIF4A1, CWC22, PPP1R10, RRP15, SNRNP27, BRF1, PDCD7, CHMP6, AATF,
NPAT, HAUS7, EXOSC8, SNAPC1, PMPCA, SRCAP, PFDN2, ERVW-1, RPS27A, PSMD1, DNAAF10, TBP, CFAP298, MTOR, NUP98, MED18, NRF1, MVK, WDR3, CSTF3, ANAPC4, POLE2, NOP9, H2BC4, H2BC9,
MRPL38, TAF7, POLRMT, FTSJ3, CDC20, SNRPB, MRTO4, PPIAL4G, KRAS, CCNH, TRRAP, LIN52, MRPL58, NUP93, ARCN1, GARS1, RPN1, RPF1, BANP, NUP160, ESS2, EIF5, RPS6, GTF2H4, SRFBP1,
SNAPC5, CDC73, POLR3F, POLE, FBL, GTF2A1, TUBGCP2, NHLRC2, CTR9, USP8, MED30, HAUS8, ZNF830, PRAMEF6, PELO, TTK, SLC35B1, CCDC86, RPP14, TUBA1C, GEMIN8, RRM2, TPT1, CLSPN, HARS1,
MAGOHB, WDR36, SPRTN, SSRP1, URB1, RPP21, DCTN3, SPCS2, PFDN1, TXN, SAMM50, CENPE, GUK1, MED9, MRPL46, GEMIN4, EXOC3, TOMM40, GTF2H1, RPL27, CENPL, LRPPRC, CCNA2, NDUFS2, EIF2S3,
TERF1, COPE, MED21, SART1, LSM11, MRPS33, ERCC2, CDK11A, ATP6V0D1, MED17, NOL9, TRAPPC5, DDOST, NDUFC2-KCTD14, WDR25, GEMIN6, NUP205, PRPF40A, ZNHIT6, POT1, CCT5, TXNL4B, ORC1, RPL10, DLST,
GTF2F1, SENP6, CDCA8, DSN1, GMPS, HJURP, INTS8, RARS1, GGTLC2, ISCA2, TUBGCP6, SLC7A6OS, PFDN5, RABL2A, ORC4, ZNF207, CHAF1A, EIF2S2, CDC6, PSMG3, MTBP, TAF1, GBF1, MCM4, H2AC14,
DHX38, GTF2H2C, RBBP8, KRTAP4-11, NOL7, ZPR1, UQCRFS1, RPS2, INTS3, RBM14, SARS2, GTF2F2, PPP2R1A, RNF20, RPL37, SRRT, TRMT5, CIT, ATP6V1A, AURKA, GOLGA6A, TMA16, CMPK1, CTU1, PDCD5,
CDC37, TSR2, MMS22L, TSEN54, GOSR2, LSM6, RABGGTB, KCMF1, POP7, PRPF6, TIMM9, DHX8, NOL12, RRP36, HMGCR, MFN2, RPAP2, MRPL24, EEF1G, WTAP, TSEN34, LSM3, NHP2, OPA1, TOMM20,
HIGD2A, UTP18, CEBPZ, DAP3, NOC2L, NELFCD, UQCRC2, ANAPC11, TRAPPC1, ATP5F1B, EAPP, RPL22, EIF3E, LCE2A, TRAPPC2, MCM3, NDUFA11, PLK4, CTCF, TAF10, MRPL17, RBM8A, VCX2, CRLS1, NCAPH,
UBE2L3, RPL35A, WBP11, TAF1C, LSG1, SSB, KRR1, SGO1, MRPL48, SON, ZBTB17, DCTN5, DCTN6, SFPQ, MYBBP1A, 729574, XRN2, FIP1L1, AK6, EXOSC5, VBP1, BRD1, ABCF1, NDC80, YARS2,
SLC25A3, MRPL36, WDR82, GEMIN7, HNRNPU, SMC1A, RPS25, SETD1A, SRP68, DEFB128, MRPS27, PWP1, ATRIP, CDC26, NDUFC2, MRPS25, TSG101, NOB1, KRTAP5-6, COX7C, MRPS17, POLR3H, CHERP, RPS10, FCGR1BP,
NDUFB3, RMP24, THOC7, PSMC1, SKA1, METTL17, CACTIN, BET1, WDR5, NUP43, LYRM4, PISD, CPSF6, EIF3M, PDCD6IP, ENY2, NDUFAB1, ELP3, MRPL11, PKM, CIAO3, SNRNP35, ATP5PO, LCE1F, RBM19,
BUD31, TRAPPC11, TAF1B, GPN3, SS18L2, AFG2B, CTU2, HNRNPC, MRPL4, THOC5, ZC3H18, URM1, UBAP1, TEFM, LCE2B, CHCHD1, ATP5F1C, OSBP, NUP107, ZMAT5, EIF3J, PELP1, PRAC1, RABGGTA, NACA,
XRCC6, TSLIG1, CDC40, MRPL41, FSAF1, DAD1, ZNF335, NUP62, PTMA, GAR1, POMP, FECH, MRPS26, PDSS1, UBE2M, ZNG1A, TUBB, CENPC, KRTAP5-11, H2BC11, IDI1, USP36, EEF1B2, NDUFA9, C12orf75,
TARS2, CENPI, BCCIP, NDUFA8, POLD2, CRKL, NOTCH2NLA, PREB, KRTAP4-2, DHFR2, GABPB1, GNL3L, MRPL23, MRPL10, YEATS4, UBR4, GLRA1, DDX46, TSEN2, PSMD13, COPS8, SKA2, UTP14A, KANSL2, MRPL43,
SLIRP, IFITM3, MTG2, SNRPC, NCAPD2, NELFB, ELP5, NCAPG2, PPA1, VCX, PPIA, PLGLB2, WAC, VARS2, HIGD1A, MRPL22, MTRF1L, MRPS28, PRP4K, COX7B, MICOS10, SF3B1, DPH3, NDUFA13, DNAJC17,
TMEM242, H2AC17, TBC1D3F, POLR3E, NAA10, NDUFV1, CRIPTO, ACTR2, NFYA, PRKAG1, ATP1A1, MRPS11, TAF5, ECT2, KRTAP21-1, H2BC15, CCDC174, COPS4, INTS1, MRPS16, THAP1, NUP54, RAD1, PMF1, SNUPN,
PPP4R2, RAMAC, CYC1, ATP6V1D, THG1L, COG3, SDHD, CTAG1B, PHAX, EIF3C, MRPS5, ABCB7, MARS2, NUP88, KRTAP9-4, MED7, PPP1R15B, RINT1, NDUFS1, GGPS1, ZNF593, ANO3, KMT2B, DHX36, LTO1,
RPL28, CDCA5, UQCRB, ASH2L, VPS72, ZNF407, ELOC, SFSWAP, POLR3C, ZNHIT3, HNRNPH1, NDUFS5, YAE1, SSBP1, MED29, TAF12, ESF1, DNAJA1, NDUFAF1, SLBP, GATB, TFAM, ICE1, UBE2S, AFG2A,
QRSL1, RTF1, RFPL4A, MRPL45, PMF1-BGLAP, POLR2M, MRPL55, SNRNP200, NUP58, UQCRC1, ETFRF1, RBM39, CSNK2B, GTF2H2, PABPC1, GOLT1B, AURKAIP1, ARGLU1, IARS2, ORC5, CMC1, MOCS3, LAMTOR3, YBX1, TEX10,
MRPL42, TAF1A, LCE2C, RAD17, ASAH1, HTATSF1, SDHB, ALDH9A1, MRPL9, POTEM, POTEI, KDM2A, ATP6V1B2, ALG2, ORC3, UBB, CBX3, H2AB1, DCTN2, NSMCE4A, MZT2A, NDUFB7, GGTLC1, H2AC16, WNT6,
RPS19BP1, MAP1LC3B, LCE2D, COX19, PPIL1, ACTR6, TYRO3, VDAC1, TBCC, H3-4, HSPA5, MRPS24, WDR55, PAF1, STX18, MT1E, RBM22, DUXA, SRPRA, RPE, MED10, MRPS34, CCDC102A, PTTG1, STN1,
SKIC8, MRPL21, COX5A, CREBBP, PDPK1, KANSL1, RPAP3, WDHD1, NUP214, CTC1, VCY, PRPF3, DNTTIP2, TGS1, CD3D, TELO2, DRC1, RNF113A, CCDC59, BRD4, ARMC7, ATXN10, CLEC18C, H2AC6, OTOP1,
RNPS1, OLA1, POLA1, STX5, GEMIN2, TIPIN, RNF40, THAP5, SPRR2G, EIF5B, NFYB, ATP5MGL, DHX9, DLD, NDUFB1, SF3A1, FARS2, PPP1CA, IPO11, ZBTB11, TTF1, NUP50, TTI1, MNAT1, SMG1,
H2BC6, ISY1-RAB43, RBSN, PPP1R14B, LCE1A, MRPL44, MRPL51, NOC3L, KRTAP12-4, YME1L1, DDX5, DDX11, EIF1, NOLC1, ACER1, NDUFS7, CRCT1, MRPS30, MRPL15, NUBP1, MRPL19, MRPL3, CTNNBL1, MRPS2, CAPZB,
VPS37A, NDUFA3, RFC1, SCGB1C1, MRPL50, GFM1, COQ2, LLPH, RUMY4, GTF2H3, CENPH, MRPS14, RUVBL1, HBS1L, BUD13, NUDT4, FAM86C1P, ZNF236, EIF1AY, COX4I1, DCPH1, MRPL28, THOC1, AGAP6, MRPS12,
DPCD, BACC1, MCTS1, PSMD8, NDUFA10, MRPS18C, FAU, PRB1, RASA4, POTEF, NKAIN2, KRTAP4-8, GLRX5, GATC, TMX2, ARPP19, H2AZ1, TPI1, COX20, GML, UROD, ZNG1C, SNIP1, NUFIP1, CNOT3,
OXA1L, FDX2, ATP6AP1, ING3, SMC6, MRPL54, MLST8, MRPS35, TUBG2, MEAF6, PMPCB, MRPS22, SURF6, ZC3H13, PRKRA, GTF2IRD2B, SRSF6, APIP, NIT2, GTPBP10, HNRNPCL1, TMEM167A, NAA25, IER3IP1, LIN9,
HEATR3, KAT7, H2BC17, COG1, CCDC179, PRKG1, DENR, ZNHIT1, AKR1B15, RHOQ, NCAPD3, ZC3H8, RAD21, NELFA, MRPL18, BAK1, GPKOW, PLEKHG4, H2BC26, PNKP, DRD5, RGS13, EGR2, MRPL16, FASTKD5,
BNIP1, RAB1A, RPP40, TRMT10C, VDAC2, CSN1S1, FANCM, GCSH, H2BC21, EBNA1BP2, PA2G4, SAMD9L, RTN4IP1, EIF5AL1, KAT5, PTMS, MCMBP, ADCY8, HNRNPA1L2, DCTN1, EWSR1, PMS1, MRPS18B, VPS35, KIF20A,
MED14, ITGB1, PPP1R11, SVBP, MBTPS2, CYCS, PARS2, NUDC, COX6C, SBNO1, DDX23, CDK2, TP53RK, SLC25A26, XRCC4, SPRR1B, TTF2, MRPS18A, NDUFA5, MRPL35, NAIP, SFTA2, UBE2N, SMG5, LETMD1,
HSBP1, ATP6V1C1, EEF2KMT, PCYOX1L, SDHA, SHOC2, ACTG1, MRPL32, SRRM1, RBMXL1, DMRTB1, ZNF428, DSCR4, PLCZ1, GTF3C2, CYP2C9, AASS, NAPG, SNRNP48, MTPAP, FBXW11, PIGC, RAC1, ZNF559, COX5B,
VPS13D, GFER, PCBP1, YWHAE, TFRC, RAB9A, TRAM1L1, AP2M1, RRP12, TDG, MED8, H2BC8, BNIP3, BMI1, DGCR8, AK4, INO80, MRPS9, MRPS6, RAB5A, KPNA4, SMC3, CCNB1, RFT1, SCARB2,
HNRNPM, DYRK1A, TBL1XR1, PCDHGA1, TUBB2B, NFYC, RAB41, BUB1B, MRPL12, RTEL1, MRPL37, ELP2, IPO7, PLEC, BRD8, PGS1, GNB1L, TRUB2, MTERF3, METTL18, PLEKHF2, NDUFAF2, SUGT1, YWHAZ, DIS3,
MRPL13, COG2, NDUFB6, TTC19, ABHD15, PRAMEF2, SLC9B1, PPIE, PPP4C, PSMD2, ARPC3, ADH5, KTI12, NSMCE2, CLASRP, DIDO1, MLX, MRPS15, ULBP2, GADD45GIP1

Cells: NCI-H1155 (Non-Small Cell Lung Cancer Cell Line)
Setup: Timecourse, 14 Days
Phenotype: cell proliferation
